Anethole trithione_MIA PaCa-2
Homo sapiens, Harmonizome dataset Tahoe Therapeutics Tahoe 100M Perturbation Atlas

Anethole trithione perturbation in MIA PaCa-2 cell line (Tahoe Therapeutics)

Set type: drug perturbation
Association: gene-drug perturbation associations by differential expression of gene following drug perturbation
Measurement: gene expression by RNA-seq

Increased expression (100):
- MT2A (metallothionein 2A)
- GAPDH (glyceraldehyde-3-phosphate dehydrogenase)
- BCAR3 (BCAR3 adaptor protein, NSP family member)
- CAPRIN2 (caprin family member 2)
- TXNRD1 (thioredoxin reductase 1)
- NPAS2 (neuronal PAS domain protein 2)
- HSP90B1 (heat shock protein 90 beta family member 1)
- MT1X (metallothionein 1X)
- WWTR1 (WW domain containing transcription regulator 1)
- HSP90AA1 (heat shock protein 90 alpha family class A member 1)
- BNIP3L (BCL2 interacting protein 3 like)
- RUNX1 (RUNX family transcription factor 1)
- DST (dystonin)
- SPAG9 (sperm associated antigen 9)
- TMSB4X (thymosin beta 4 X-linked)
- ZBTB38 (zinc finger and BTB domain containing 38)
- HOMER1 (homer scaffold protein 1)
- HNRNPA2B1 (heterogeneous nuclear ribonucleoprotein A2/B1)
- SPTAN1 (spectrin alpha, non-erythrocytic 1)
- P4HB (prolyl 4-hydroxylase subunit beta)
- VCL (vinculin)
- HSPA5 (heat shock protein family A (Hsp70) member 5)
- MACF1 (microtubule actin crosslinking factor 1)
- TTC3 (tetratricopeptide repeat domain 3)
- SON (SON DNA and RNA binding protein)
- FMNL2 (formin like 2)
- HDLBP (high density lipoprotein binding protein)
- APLP2 (amyloid beta precursor like protein 2)
- ASAP1 (ArfGAP with SH3 domain, ankyrin repeat and PH domain 1)
- CMIP (c-Maf inducing protein)
- LOC112694756 (uncharaterized LOC112694756)
- JMJD1C (jumonji domain containing 1C)
- SMAD3 (SMAD family member 3)
- INTS6 (integrator complex subunit 6)
- MT1E (metallothionein 1E)
- ZC3H11A (zinc finger CCCH-type containing 11A)
- SYAP1 (synapse associated protein 1)
- HLA-B (major histocompatibility complex, class I, B)
- RERE (arginine-glutamic acid dipeptide repeats)
- NEK10 (NIMA related kinase 10)
- HYOU1 (hypoxia up-regulated 1)
- PDIA4 (protein disulfide isomerase family A member 4)
- ERRFI1 (ERBB receptor feedback inhibitor 1)
- MAD1L1 (mitotic arrest deficient 1 like 1)
- COPA (coat protein complex I subunit alpha)
- HSPA8 (heat shock protein family A (Hsp70) member 8)
- EIF4G1 (eukaryotic translation initiation factor 4 gamma 1)
- FUS (FUS DNA/RNA binding protein)
- ITGB1 (integrin subunit beta 1)
- EEF1A1 (eukaryotic translation elongation factor 1 alpha 1)
- MB21D2 (Mab-21 domain containing 2)
- SMURF2 (SMAD specific E3 ubiquitin protein ligase 2)
- TM4SF1 (transmembrane 4 L six family member 1)
- DDX5 (DEAD-box helicase 5)
- GOLGA3 (golgin A3)
- RRBP1 (ribosome binding protein 1)
- PLEC (plectin)
- EIF4G3 (eukaryotic translation initiation factor 4 gamma 3)
- ZSWIM6 (zinc finger SWIM-type containing 6)
- SKI (SKI proto-oncogene)
- RAB7A (RAB7A, member RAS oncogene family)
- JUN (Jun proto-oncogene, AP-1 transcription factor subunit)
- TFPI (tissue factor pathway inhibitor)
- TOP1 (DNA topoisomerase I)
- SQSTM1 (sequestosome 1)
- ASAP2 (ArfGAP with SH3 domain, ankyrin repeat and PH domain 2)
- SND1 (staphylococcal nuclease and tudor domain containing 1)
- LOXL2 (lysyl oxidase like 2)
- CALU (calumenin)
- ITPR3 (inositol 1,4,5-trisphosphate receptor type 3)
- MYH9 (myosin heavy chain 9)
- HIVEP3 (HIVEP zinc finger 3)
- CFLAR (CASP8 and FADD like apoptosis regulator)
- GOLGB1 (golgin B1)
- HPCAL1 (hippocalcin like 1)
- TPT1 (tumor protein, translationally-controlled 1)
- ARHGAP5 (Rho GTPase activating protein 5)
- ZNF644 (zinc finger protein 644)
- RPL3 (ribosomal protein L3)
- SLC20A1 (solute carrier family 20 member 1)
- PUM1 (pumilio RNA binding family member 1)
- CAMTA1 (calmodulin binding transcription activator 1)
- CALR (calreticulin)
- SETX (senataxin)
- PSME4 (proteasome activator subunit 4)
- OGT (O-linked N-acetylglucosamine (GlcNAc) transferase)
- TAF1 (TATA-box binding protein associated factor 1)
- BIRC2 (baculoviral IAP repeat containing 2)
- KLF6 (KLF transcription factor 6)
- MOK (MOK protein kinase)
- DNAJB6 (DnaJ heat shock protein family (Hsp40) member B6)
- PHC2 (polyhomeotic homolog 2)
- AP3B1 (adaptor related protein complex 3 subunit beta 1)
- SMYD3 (SET and MYND domain containing 3)
- ERCC1 (ERCC excision repair 1, endonuclease non-catalytic subunit)
- CAPZB (capping actin protein of muscle Z-line subunit beta)
- AHNAK (AHNAK nucleoprotein)
- EEF2 (eukaryotic translation elongation factor 2)
- PGM3 (phosphoglucomutase 3)
- RPL35 (ribosomal protein L35)

Decreased expression (100):
SEMA3A, CADM2, GPRC5A, SERPINE1, VIM, IMMP2L, TP63, NFAT5, TANC2, FTH1, SCD, RIGI, PTMA, GBE1, ZMYND8, WSB1, RPL35A, ZNF292, TTC28, SEMA3C, SLC25A36, EHBP1, EFNA5, GNGT1, HMGA1,
RPS8, EPHA4, CALD1, CFAP299, POTEF, RASSF8, PIAS2, IL1RAPL1, RPL31, LPP, DOCK11, RBM25, ESYT2, ZC3HAV1, ANKIB1, APP, RAB27B, RBPJ, SRGAP1, TPRG1, TIMP2, ERO1A, TNS3, VDAC1, MBNL2,
DDX60L, RPL37A, CDK19, NAV2, BDP1, SMCHD1, KHDRBS1, PACS1, WASF2, ITGB4, SLK, FHIP1A, RSF1, STAT1, PGK1, TPM4, NEMF, INPP4B, DDX17, ZNF217, PTK2, FTL, ABCA1, HIBADH, ARHGAP12,
CCDC91, PARP9, DPH6, CENPF, NDRG1, DDX60, YES1, RPS29, NPEPPS, RPLP1, RPL39, KPNB1, PDE10A, AKAP10, PGAP1, RTTN, ATF7IP, AGO3, ALDH7A1, SETD5, SRSF11, RPS6, CFAP96, TMTC2, THSD4
